# TMEM234

Organism: Homo sapiens
Source: CM4AI KOLF21J CRISPRi Gene Perturbation Atlas, Harmonizome

Up-regulated genes (312):
CYP11A1, SPMIP10, PKN3, RPL4, ASIC4, DNAH3, PFDN1, ITGA11, UPF3A, UPK2, ZSCAN16, SLC22A14, RASSF10, RPS16, SLCO2A1, BFSP1, ZNF823, PROB1, UBE2D1, BRD10, TIGD2, DOK7, ARHGAP9, RPL36A, CCR7,
IKZF3, ANKRD65, ZSWIM7, RPS4X, DALRD3, CYP2J2, TNNC1, LXN, RPS28, RPL11, SPATA21, DGKA, TMEM151A, SLC2A1, RHOXF2, COX4I1, DMRTC1, PRDM1, MED27, OAS3, MGP, KLK13, CYP3A5, PCDHA4, FOXRED2,
XRCC3, RPLP1, C17orf100, LMO7, CFAP418, NHERF2, AANAT, ADCK2, SMIM41, RPL9, RPS11, MAP6, AP5Z1, TFAP2C, ARHGAP42, ZNF517, CELA1, YPEL2, TRIM55, NPIPB2, NPIPA8, TMEM238, SPSB1, RELA, PMM1,
ZNF408, PIGU, UQCC3, TNS2, RPS2, SLC52A3, UPP2, BHLHA15, GLRB, RPS29, FBLN7, SUSD5, SLC8A3, RPL39, WIF1, ZNF77, NDUFA11, KCNRG, FBXO30, TCAP, KRT19, ITPKC, FUCA1, PCDHB15, TIGD6,
TRABD, CMTM8, GJD3, ERVH48-1, UNC13D, MYRF, CCDC83, GREM1, OPALIN, CHCHD10, DPPA3, IL1R1, ZFYVE19, STUM, TEDDM1, IGSF10, MIEF2, COG4, RNF17, TEX19, C4orf50, CSMD1, COL7A1, RUNDC3B, CDX4,
SYNPO, PCDHGB1, WNT9A, RPS12, VEGFD, SPTLC3, S100A14, NRG4, AVPI1, RPS8, FCGBP, TRIM39, SLC22A16, MDH1B, RPS27, PRIMPOL, PRODH, RPS13, ZCCHC18, MYBPHL, ZGLP1, OSMR, ECRG4, FBRS, CYP4A22,
HYAL3, JPH2, IL17C, TIGD1, STAR, SYNJ2, GRK5, ROMO1, POU2F3, RPL17, TECTA, TRIM41, PIP5KL1, NCKAP5, MAP10, ATXN7L2, RHBG, LYVE1, GPA33, FRMPD2, CCR9, RPL18, MAP4K3, SNX15, ZFP37,
WLS, MEIG1, RPAP2, ANKH, ZNF527, ACSS1, SLC5A10, OR2B11, TBC1D10A, EVA1A, TENT4B, LIX1L, ADAP1, CRYZL2P-SEC16B, SUCO, GPR3, SLC25A34, IL17RB, LONRF2, TEKT5, UFSP1, NSUN4, ELK3, UPK3B, TMEM51,
DLEC1, PCDHA3, G0S2, L1CAM, TNN, ARHGAP30, BEAN1, PDGFRB, GYS2, IRGM, AIFM2, MCOLN3, FKBP2, PGBDF, FGF1, ASTL, RNF183, TGFBR3L, PPP1R3C, BBS12, RUBCNL, SMPDL3A, RPS18, EMILIN3, KCNIP2,
RPLP2, KIAA0825, COL5A3, LDLRAD2, RPL23A, LGI2, TRIML1, CCDC85A, ZMYND15, CNR1, CPM, RPS6, DYNLT3, ASGR2, IL18R1, NPR2, SLC29A4, ZNF688, SHISAL2A, SPOCK2, CDC42BPG, CABP7, DENND1C, SHISA7, H3C10,
OR4D1, ZNF547, PEAK3, PANO1, RPL13A, NRIP2, SEMA3B, SH2D3C, IFT54, H2BC17, RBPJL, ZNF467, GRHL1, PTCHD1, BBS5, EMX1, RPL41, SLC35D3, RPS15A, NCAN, TRPT1, BTN3A1, DNAH2, COL17A1, CCDC62,
PACRG, HAS1, SYCE1L, MCMDC2, TRIM17, UBE2F, NR1D1, EYA3, UXT, FAIM2, TMUB1, MAPT, P2RX5, PGS1, IFIT2, NME9, THAP10, ABCA3, PPP4R1, APBB1IP, NECAB2, SIT1, SP6, ZNF862, PAPLN,
CD101, IP6K3, SURF6, CD46, AGBL4, SCD5, IGFBP5, SAMD12, STYXL2, CXCR5, RCSD1, SAXO4
